Organism: Homo sapiens
Source: Harmonizome dataset CMAP Signatures of Differentially Expressed Genes for Small Molecules
Set type: small molecule perturbation
Association: gene-small molecule associations by differential expression of gene following small molecule perturbation
Measurement: gene expression by microarray

Increased expression (99):
AAGAB, ABCC3, ACAP1, ACSBG1, ADGRD2, AGXT, AMPD3, ANGPTL2, ASCL1, ASIC1, BCAT1, CA10, CACNA1D, CARD9, CD177, CD58, CLBA1, CLCA2, CLDN18, COL7A1, COL8A2, CTIF, CYP26B1, CYP7B1, DCN,
DCT, DDX28, DNALI1, DRD5, ECEL1, EMID1, FBLN1, FCER1G, FGF4, FLOT1, FOS, FSHB, FXYD2, FZD1, GABARAPL1, GABRQ, GPR137, GRIK1, GRIN2B, GRIP2, GSTA4, HCG4, HECW1, HIVEP3, HNRNPDL,
HOXA11, HPGD, ING2, ITGB1, KRT8, LDLR, LOC100127972, LOX, LYZL6, MAOA, MMP27, NF1, NPR3, NPY, NRG2, OXCT2, PCSK6, PDLIM3, PDZD2, PLA2G2E, PMEL, PMS2P3, PRAMEF10, PRODH2, PSG6,
RABGAP1L, RAC2, RAP2B, RBM12B, RNASE1, RND1, RUNX1, SAA3P, SBNO1, SGK2, SKIL, SNTB2, SOX10, SPDEF, SPEG, TBXA2R, TIMP3, TMCC2, TSKS, TTLL5, UBE2I, UBE3A, WSCD1, ZMIZ2

Decreased expression (100):
- KCNN2 (potassium calcium-activated channel subfamily N member 2)
- KRT15 (keratin 15)
- TENT5C (terminal nucleotidyltransferase 5C)
- UBTD1 (ubiquitin domain containing 1)
- IRF2BP1 (interferon regulatory factor 2 binding protein 1)
- GSTT4 (glutathione S-transferase theta 4)
- ERN2 (endoplasmic reticulum to nucleus signaling 2)
- MUL1 (mitochondrial E3 ubiquitin protein ligase 1)
- KCNK12 (potassium two pore domain channel subfamily K member 12)
- H4C5 (H4 clustered histone 5)
- CRABP1 (cellular retinoic acid binding protein 1)
- PRR4 (proline rich 4)
- HDAC7 (histone deacetylase 7)
- PREX2 (phosphatidylinositol-3,4,5-trisphosphate dependent Rac exchange factor 2)
- NECTIN3 (nectin cell adhesion molecule 3)
- MT1HL1 (metallothionein 1H like 1)
- SOX12 (SRY-box transcription factor 12)
- TBKBP1 (TBK1 binding protein 1)
- DYSF (dysferlin)
- FOXN2 (forkhead box N2)
- PLEKHO2 (pleckstrin homology domain containing O2)
- PLK3 (polo like kinase 3)
- PODNL1 (podocan like 1)
- HCAR3 (hydroxycarboxylic acid receptor 3)
- HOXD11 (homeobox D11)
- OLFML2A (olfactomedin like 2A)
- DHX35 (DEAH-box helicase 35)
- RAB36 (RAB36, member RAS oncogene family)
- RNF122 (ring finger protein 122)
- PLCD1 (phospholipase C delta 1)
- GFI1 (growth factor independent 1 transcriptional repressor)
- MTHFD2L (methylenetetrahydrofolate dehydrogenase (NADP+ dependent) 2 like)
- F2R (coagulation factor II thrombin receptor)
- SLPI (secretory leukocyte peptidase inhibitor)
- TARP (TCR gamma alternate reading frame protein)
- GAMT (guanidinoacetate N-methyltransferase)
- AHSP (alpha hemoglobin stabilizing protein)
- RPL23AP32 (ribosomal protein L23a pseudogene 32)
- ACKR5 (atypical chemokine receptor 5)
- RPH3A (rabphilin 3A)
- ONECUT1 (one cut homeobox 1)
- A1CF (APOBEC1 complementation factor)
- GALNT12 (polypeptide N-acetylgalactosaminyltransferase 12)
- NABP2 (nucleic acid binding protein 2)
- CNPY4 (canopy FGF signaling regulator 4)
- CNTFR (ciliary neurotrophic factor receptor)
- SULT1B1 (sulfotransferase family 1B member 1)
- TRPV6 (transient receptor potential cation channel subfamily V member 6)
- AIRE (autoimmune regulator)
- NYNRIN (NYN domain and retroviral integrase containing)
- CPNE7 (copine 7)
- DNAL4 (dynein axonemal light chain 4)
- COX6A2 (cytochrome c oxidase subunit 6A2)
- EDAR (ectodysplasin A receptor)
- ATP8B2 (ATPase phospholipid transporting 8B2)
- POLL (DNA polymerase lambda)
- UPP1 (uridine phosphorylase 1)
- LZTS3 (leucine zipper tumor suppressor family member 3)
- TRDMT1 (tRNA aspartic acid methyltransferase 1)
- GPR143 (G protein-coupled receptor 143)
- OVOL1 (ovo like transcriptional repressor 1)
- CFAP70 (cilia and flagella associated protein 70)
- CLCN6 (Cl-/H+ antiporter 6)
- ACAD10 (acyl-CoA dehydrogenase family member 10)
- SNTA1 (syntrophin alpha 1)
- TUT1 (terminal uridylyl transferase 1, U6 snRNA-specific)
- OR2B6 (olfactory receptor family 2 subfamily B member 6)
- VN1R1 (vomeronasal 1 receptor 1)
- BCAS1 (brain enriched myelin associated protein 1)
- ARHGEF17 (Rho guanine nucleotide exchange factor 17)
- S100A2 (S100 calcium binding protein A2)
- SDS (serine dehydratase)
- FSTL3 (follistatin like 3)
- GABRR2 (gamma-aminobutyric acid type A receptor subunit rho2)
- SSTR4 (somatostatin receptor 4)
- GRTP1 (growth hormone regulated TBC protein 1)
- CEND1 (cell cycle exit and neuronal differentiation 1)
- POLR1HASP (POLR1H antisense, pseudogene)
- PCDHA5 (protocadherin alpha 5)
- EGFL7 (EGF like domain multiple 7)
- GUSBP3 (GUSB pseudogene 3)
- RAB40AL (RAB40A like)
- DEPDC5 (DEP domain containing 5, GATOR1 subcomplex subunit)
- VAX2 (ventral anterior homeobox 2)
- FGF13 (fibroblast growth factor 13)
- LOXL3 (lysyl oxidase like 3)
- HNRNPA3P1 (heterogeneous nuclear ribonucleoprotein A3 pseudogene 1)
- DIXDC1 (DIX domain containing 1)
- QPCTL (glutaminyl-peptide cyclotransferase like)
- MAPK10 (mitogen-activated protein kinase 10)
- CALML5 (calmodulin like 5)
- CHST8 (carbohydrate sulfotransferase 8)
- FANCE (FA complementation group E)
- EHBP1L1 (EH domain binding protein 1 like 1)
- RNF39 (ring finger protein 39)
- CD1A (CD1a molecule)
- NDRG1 (N-myc downstream regulated 1)
- PRODH (proline dehydrogenase 1)
- CTRL (chymotrypsin like)
- TLN1 (talin 1)

Set: metoclopramide-3625
